Silenced gene: ERRFI1
Species: Homo sapiens
Database: CM4AI KOLF21J CRISPRi Gene Perturbation Atlas, Harmonizome

Up-regulated genes (207):
ABCA13, ABCA4, ABCB11, ABHD1, ACER1, ACY1, ADAM8, AGR2, AIF1, ALDOB, ANXA8, ARAF, ARL5A, ASB11, ASB17, ATP10B, AWAT1, BFAR, BIN2, BSPH1, C5AR2, CARD9, CASQ1, CCNH, CD27,
CD300LG, CD93, CDH5, CEP295NL, CFAP61, CHST5, CLEC4D, CLEC4E, CLN3, COPS6, CRYBB3, CRYGA, CST1, CTSC, CXCL2, CYP2J2, CYP4A22, DEFB135, DERL2, DLK1, DNAAF1, DNASE2B, EDN3, EGFLAM, EID2,
EIF4E2, ERP27, FAM229A, FAM240A, FBRSL1, FBXO39, FGFBP1, FHAD1, FMO2, FYCO1, GAD1, GAL, GALNT15, GARS1, GJA10, GLT6D1, GNE, GPR52, GPR85, GRM6, GYPB, HAUS6, HELT, HEPHL1, HGD,
HIGD2B, HLF, HS3ST3B1, HSD11B1, HTR3C, IFITM10, IGFL3, IL12A, IL17REL, INPPL1, INSM1, ITGBL1, JPH1, KCNH3, KCNJ9, KLF7, KLF8, KRT20, KRT78, LANCL3, LDHAL6B, LOC124904542, LRRC38, LRRC74A, LRRC74B,
LRRCC1, LRRIQ4, LY6G6D, LY6L, MAGEC3, MAJIN, MAPK11, MAZ, MEPE, MIPOL1, MKLN1, MKRN3, MMP14, MMP25, MORN5, MPDZ, MRLN, MST1, NCF1, NECTIN4, NEU4, NIPAL4, NOTUM, NPFF, NUPR1,
OR14A16, OR4E2, OR52A5, OR52P1, OR5V1, OTP, PARP3, PAX6, PAX9, PCDH8, PCDHB9, PCDHGA12, PCDHGB2, PDE6A, PGA5, PIK3R6, PKNOX1, PLEKHM1, PPP1R3G, PRICKLE4, PROZ, PRRT4, PSORS1C2, PTGER1, RAD51AP2,
RAG1, REM2, RGS11, RHCG, RHOT1, RNASE7, RRP9, RSAD2, RSPH6A, S100A1, SCIMP, SEL1L3, SERINC4, SERPINA10, SH3BGRL2, SH3TC2, SIX2, SLC27A5, SLC38A3, SLC39A10, SLC4A10, SLC5A7, SLC6A12, SLC9C2, SOX14,
SP7, SPACA3, SPART, SPDYE8, SPRN, SRMS, ST7, SYNGR4, TAS2R46, TDO2, TEKTL1, TG, THEM6, THEMIS, TLR10, TLR9, TMEM191B, TMIGD1, TMIGD2, TMPRSS6, TNFRSF6B, TPH1, TREML1, TRMU, UBXN1,
ULBP1, UQCC2, USP26, WNT16, ZNF407, ZNF891, ZSWIM8
